Organism: Homo sapiens
Source: Harmonizome dataset LINCS L1000 CMAP CRISPR Knockout Consensus Signatures
Set type: gene perturbation
Association: gene-gene associations by differential expression of gene A following perturbation of gene B
Measurement: gene expression by L1000 assay

Increased expression (250):
CHAC1, DNAJA3, G0S2, IFI27, FABP4, HSPA1A, ADO, IFI6, MX1, SOX9, ISG15, STC2, LAMP3, EGR2, CHST15, TM4SF1, CXCL13, ATF3, LCN2, CFB, AZGP1, CLC, S100P, WARS1, CRISP3,
IFIT1, ANXA3, HSPH1, DCN, IFI44L, JCHAIN, LAPTM4B, SLPI, FEZ1, CD40, ALDH1A3, INHBA, AKAP12, DEFA4, LY96, CYP1B1, IFIH1, GSTM3, CXCL10, COL14A1, GIMAP4, STK10, TACSTD2, KRT14, IL1RN,
ID1, CD52, BST2, LYPD1, MICAL2, RSAD2, NIBAN1, GIMAP6, CYP4B1, CXCL11, HERC6, IFIT3, IFI44, ANXA1, MARCKS, GSDME, RASGRP1, BIRC3, SLC3A2, TUBA4A, ADIRF, ARNT2, ZFPM2, HERC5, SARS1,
SRGN, S100A12, TARP, CSRP2, DDX60, CCDC6, TPP1, CXCR4, LCP1, DKK1, LUM, METRN, MYO1C, MAP1LC3B, PACSIN2, HK1, SCUBE2, NRBF2, FOXO1, ZEB1, KRT15, GREM1, HSPA8, TRIB1, TPST2,
LGALS3BP, BASP1, TNFSF10, NAB1, GLS, ABCC1, ICAM2, FXYD5, CDH5, GPR137B, HSPA6, PLBD1, DNAJB1, TIPARP, CCN2, ID3, CPE, PIK3CD, VWF, HECA, MPO, GARS1, MICB, SLC18A1, SERTAD2,
USP18, SYNPO, ANO1, SERPINB2, PLA2G4A, MDK, SERPINE2, GPRC5A, ECM2, ARID4A, GEM, SFRP4, HBD, MFAP3L, MARCHF8, SP100, LAMC2, C4BPA, CCL4, PPIF, PRG2, GARRE1, IRF9, CLU, IFITM1,
ADH1B, CEBPB, ID4, MYO1B, SAMD9, TEK, GBP1, SCGB1D2, ADAR, FGFR2, BAMBI, LTF, ABAT, GABRP, ATP9A, MMD, RHOF, MYH10, MXI1, XCL1, ELF1, POU2AF1, ACVR1, CD69, OSBPL2,
TFAP2A, NUDT9, FBLN1, TSC22D1, CEBPA, PDZD2, GPRC5B, ALCAM, PLIN1, CTSA, EIF5B, DOCK9, JAG1, ENTPD1, LAMB3, VEGFC, NTRK2, TYMP, ALOX5, NLRP2, RALA, ITGAV, ADIPOQ, AQP1, CDKN1A,
CTSG, CHN1, ACTN1, CRELD2, ADGRA3, TIE1, DDIT3, C5AR1, ACOT7, EXT1, DAXX, JMJD1C, IL1B, XIC, NUPR1, LEF1, THBS1, MAP4K4, EFNA1, GRN, GRAMD2B, ASNS, TNFAIP3, DNAJA1, ASAP2,
GZMA, NGRN, IL1A, ACP5, SGK1, NBR1, ASPN, IFI30, GRK5, ZNF267, IRS2, ARG1, ZMIZ1, SLC7A5, LMO2, SEC24A, ABHD3, TGM2, AGT, JAK1, PLAU, CAST, NT5E, DAD1, CCNE1

Decreased expression (250):
XPO7 COPS7A PCSK1 FBN2 MAP7 EMX2 TFF1 SLC47A1 TFF3 SCD5 SPRED2 TNC SELENOP OPHN1 PKM FCGBP TIMM22 CASP2 CXCL14 IMPA2 EDN3 MBOAT7 TLE5 PRUNE2 AGR2
TIMM17B HOXC6 ADAM28 DIRAS3 HSPB1 CA9 CNPY3 RUBCNL MCF2L UBE2S PLA2G2A SATB2 TCTN2 ENO2 ANGPT1 SLC3A1 FOXG1 HMGB1 FASN MUC2 STEAP1 SELENOW RXYLT1 KRT8 LSR
CHGB RBBP4 SETBP1 RNH1 YBX3 LYN MAOA PLOD2 STX1A SELENOT ATP1B2 TPI1 CEP43 CIT HOXB6 PCLAF NT5DC2 SERPINF1 GRIA2 CD9 PAFAH1B3 CEACAM5 FABP7 CREB3L1 YWHAE
KCNN2 PTMS IGFBP5 CTSZ CA12 HEBP2 HMGB3 SDC2 TFDP1 SLC17A3 DHFR S100A4 RAB25 TIMP4 SCAMP1 SCNN1A CCNB1 AOC1 TXNIP SPINK4 EIF4B BCHE SLC2A3 AGTR1 LGR4
MUC5B CXCL5 GNA14 TMEM158 CD320 LMNB2 NPM1 SNRNP70 CST3 KRT20 TMEM38B ARPP19 PLSCR4 MAZ PTPRN2 LRP4 SIDT1 NEBL CNOT3 HNRNPL NPTX2 AKR1A1 ITM2C MUC4 DES
DHDDS ACTB BCAT2 ABCG2 AMD1 OGDH NAPA TUBB2A HSPA14 LEFTY1 OTUB1 CDC20 E2F2 PCCA GRB14 COXFA4L2 CAPNS1 PCP4 SUMO3 SCGN TMEM255A ASF1B HOXA10 RPRM WFDC2
MRPL39 CNR1 CALR RETREG1 CAPN6 CLCA4 NTS L1TD1 PMF1 SPRY4 TLN1 MS4A6A IPO13 NUDT11 ANAPC15 TSPAN12 GAS1 INSM1 RBM3 MT3 ILK SALL1 CLCA1 ENPP2 RPS6KA1
GAP43 H1-10 FBP1 GET3 ITGB3BP ALDH1L1 HS3ST1 LSM4 SCD THOC7 BAALC MEN1 ME3 NANOG PAK4 PRL ADAMTSL3 EFHD2 EGLN3 NDUFA9 ASCL1 CAMK2B SEPHS1 HOXB5 AKAP7
ALDH1A1 AGAP1 SNRPB FAM162A FLOT2 SMAGP ADAP1 GTPBP8 KDELR1 CNTNAP1 INSR TRIM28 PON3 VIM ADCY1 SF3A2 ATP5F1C MEIS1 KIF1A FAM131B NR1H2 GINS1 ACYP2 FOXA2 MYG1
SPRY2 SDHAF3 SPINK2 FAM13A TPM4 GSTA4 HOXC10 SLC17A7 SUCLG2 EPS8 SINHCAF HOMER2 ARHGAP32 ANGPTL4 ENPEP ICMT STC1 ID2 FAR2 PHC1 MAN1A1 SIGIRR S100A11 DPP6 PLP1

Gene set: ARIH2OS
ARIH2 opposite strand lncRNA (NCBI Entrez Gene Database, 646450)
Link: https://ncbi.nlm.nih.gov/gene/646450
